Organism: Homo sapiens
Source: Harmonizome dataset LINCS L1000 CMAP Signatures of Differentially Expressed Genes for Small Molecules
Set type: small molecule perturbation
Association: gene-small molecule associations by differential expression of gene following small molecule perturbation
Measurement: gene expression by L1000 assay

Increased expression (45):
1060P11.3, ANO1, ANOS1, ASPN, ATP6V1A, CD36, COL11A1, COL9A3, COMP, CTTN, DNAJC12, DNM1L, EIF2S3, EIF5A, FABP4, HERC6, HMGCS2, IDE, IFI6, INHBA, KDELR3, MAGEA3, MAGEA6, MCUR1, MDFIC,
MINDY1, NCF2, NTS, PAM, PAPSS1, PLAT, POSTN, PPFIA1, RAB11FIP1, SERPINE2, SLC1A4, SLC39A6, SPARC, SSR1, SYNM, TFF3, THBS2, TIMP3, TMEM47, TRIB2

Decreased expression (96):
- ADM (adrenomedullin)
- ADRB2 (adrenoceptor beta 2)
- AFG2B (AAA ATPase AFG2B)
- AMOTL2 (angiomotin like 2)
- ARID4B (AT-rich interaction domain 4B)
- ATP1B1 (ATPase Na+/K+ transporting subunit beta 1)
- BAG3 (BAG cochaperone 3)
- BAG5 (BAG cochaperone 5)
- BAMBI (BMP and activin membrane bound inhibitor)
- BHLHE40 (basic helix-loop-helix family member e40)
- BTG1 (BTG anti-proliferation factor 1)
- CCNE2 (cyclin E2)
- CCNL1 (cyclin L1)
- CD24 (CD24 molecule)
- CDC25A (cell division cycle 25A)
- CDCA4 (cell division cycle associated 4)
- CDKN1B (cyclin dependent kinase inhibitor 1B)
- CEBPA (CCAAT enhancer binding protein alpha)
- CEBPB (CCAAT enhancer binding protein beta)
- CKS2 (CDC28 protein kinase regulatory subunit 2)
- CLDN4 (claudin 4)
- CRISP3 (cysteine rich secretory protein 3)
- DDIT3 (DNA damage inducible transcript 3)
- DDIT4 (DNA damage inducible transcript 4)
- DKK1 (dickkopf Wnt signaling pathway inhibitor 1)
- DNAJB1 (DnaJ heat shock protein family (Hsp40) member B1)
- DUSP1 (dual specificity phosphatase 1)
- DUSP5 (dual specificity phosphatase 5)
- EFEMP1 (EGF-like fibulin extracellular matrix protein 1)
- EGFR (epidermal growth factor receptor)
- EIF5 (eukaryotic translation initiation factor 5)
- ETS2 (ETS proto-oncogene 2, transcription factor)
- FASTKD5 (FASTK mitochondrial RNA regulator 5)
- GADD45A (growth arrest and DNA damage inducible alpha)
- GATA2 (GATA binding protein 2)
- GDF15 (growth differentiation factor 15)
- H2AX (H2A.X variant histone)
- HERPUD1 (homocysteine inducible ER protein with ubiquitin like domain 1)
- HES1 (hes family bHLH transcription factor 1)
- HMOX1 (heme oxygenase 1)
- ID1 (inhibitor of DNA binding 1)
- IER2 (immediate early response 2)
- IER5 (immediate early response 5)
- IFRD1 (interferon related developmental regulator 1)
- KLF10 (KLF transcription factor 10)
- KRT23 (keratin 23)
- LOC100505650
- MAFF (MAF bZIP transcription factor F)
- MAP3K8 (mitogen-activated protein kinase kinase kinase 8)
- MAPK6 (mitogen-activated protein kinase 6)
- MAT2A (methionine adenosyltransferase 2A)
- MED17 (mediator complex subunit 17)
- MSL2 (MSL complex subunit 2)
- MT1E (metallothionein 1E)
- MYC (MYC proto-oncogene, bHLH transcription factor)
- NCK1 (NCK adaptor protein 1)
- NET1 (neuroepithelial cell transforming 1)
- NFIL3 (nuclear factor, interleukin 3 regulated)
- NFKBIA (NFKB inhibitor alpha)
- NRIP1 (nuclear receptor interacting protein 1)
- NRN1 (neuritin 1)
- NUSAP1 (nucleolar and spindle associated protein 1)
- PEG10 (paternally expressed 10)
- PER2 (period circadian regulator 2)
- PLPP3 (phospholipid phosphatase 3)
- PROM1 (prominin 1)
- PTGER4 (prostaglandin E receptor 4)
- PTPRO (protein tyrosine phosphatase receptor type O)
- RAP2B (RAP2B, member of RAS oncogene family)
- RBM15 (RNA binding motif protein 15)
- RERE (arginine-glutamic acid dipeptide repeats)
- RPP38 (ribonuclease P/MRP subunit p38)
- SERPINB2 (serpin family B member 2)
- SGK1 (serum/glucocorticoid regulated kinase 1)
- SLC38A2 (solute carrier family 38 member 2)
- SLC7A5 (solute carrier family 7 member 5)
- SMAD3 (SMAD family member 3)
- SMAD7 (SMAD family member 7)
- SOX4 (SRY-box transcription factor 4)
- STC2 (stanniocalcin 2)
- TACSTD2 (tumor associated calcium signal transducer 2)
- TBX3 (T-box transcription factor 3)
- TFAP2C (transcription factor AP-2 gamma)
- TGFBR3 (transforming growth factor beta receptor 3)
- TIMM9 (translocase of inner mitochondrial membrane 9)
- TIPARP (TCDD inducible poly(ADP-ribose) polymerase)
- TJP2 (tight junction protein 2)
- TOB2 (transducer of ERBB2, 2)
- TRIB3 (tribbles pseudokinase 3)
- TSC22D2 (TSC22 domain family member 2)
- TSPYL5 (TSPY like 5)
- UGCG (UDP-glucose ceramide glucosyltransferase)
- VEGFA (vascular endothelial growth factor A)
- WEE1 (WEE1 G2 checkpoint kinase)
- ZFP36L2 (ZFP36 like 2 zinc finger CCCH-type)
- ZNF217 (zinc finger protein 217)

Gene list: BRD-K43389698_BMS-387032_LNCAP_3_h_3.33_um
